Organism: Homo sapiens
Source: Harmonizome dataset NIBR DRUG-seq U2OS MoA Box Gene Expression Profiles
Set type: drug perturbation
Association: gene-drug perturbation associations by differential expression of gene following drug perturbation
Measurement: gene expression by RNA-seq

Increased expression (1):
TNNT1

Decreased expression (1):
- RPL32 (ribosomal protein L32)

Set: BC-55-CK01_0.1uM
Dose=0.1uM, 3-(Benzofuran-2-yl)-1-azabicyclo[2.2.2]oct-2-ene, Muscarinic M1 Agonists targeting CHRM1, CHRM2, CHRM3, CHRM4, CHRM5 (Novartis, 9859365)
Link: https://pubchem.ncbi.nlm.nih.gov/compound/9859365
